CPC018 A549 6H-w-7 hydrochloride-10.0
Homo sapiens, Enrichr library LINCS L1000 Chem Pert

Set type: genes differentially expressed after treatment with a drug or compound
Resource: https://clue.io/

Up-regulated or higher (107):
ABHD2, AHCYL2, ANXA2P2, AP2S1, APOOL, ASPN, BABAM2, BLTP1, C5, CACNB2, CCKBR, CD40, CD8B, CDC42, CELF2, CLOCK, COCH, DBP, DHX38, DPF2, DYNC1LI2, EDA2R, EI24, EPS8, FAM234B,
FOXJ3, GAPDH, HAVCR1, IGHM, IL13RA1, INF2, ITGA2, ITGB3, KAT7, KCNJ5, KHDRBS3, KLF5, KLHDC8A, LAMA5, LAMC3, LMO4, LOX, MAU2, MIS18A, NFIB, NMRK1, NPBWR2, NPEPL1, NPR2, NR2F6,
NR4A3, NRIP3, OR10J1, PAN2, PKLR, PLEC, PLXNA1, PMP22, PMPCA, PNLIPRP2, POLR1HASP, PPP1R14B, PRY, RARB, REEP4, RFPL2, RFX1, RGS5, RPA1, RPL18, RRAGA, RREB1, SIKE1, SLC3A2, SOX11,
SPINK2, SRC, SSTR3, ST3GAL6, TAPBPL, THAP9, TIMM8A, TJAP1, TM4SF1, TMEM106C, TOR1AIP1, WSB1, XK, ZNF10, ZNF783, ZNF787, ZNF79, ZNF839, ZNF84, ZNF93, ZNHIT1, ZNHIT2, ZNHIT3, ZNHIT6, ZNRF4,
ZP2, ZPBP, ZRSR2, ZSCAN12, ZSCAN16, ZYX, ZZEF1

Down-regulated or lower (38):
- TEDC2 (tubulin epsilon and delta complex 2)
- IDH2 (isocitrate dehydrogenase (NADP(+)) 2)
- CLINT1 (clathrin interactor 1)
- ARHGAP25 (Rho GTPase activating protein 25)
- AAK1 (AP2 associated kinase 1)
- EIF4B (eukaryotic translation initiation factor 4B)
- FST (follistatin)
- CD8A (CD8 subunit alpha)
- TNFRSF4 (TNF receptor superfamily member 4)
- ECEL1 (endothelin converting enzyme like 1)
- DOK4 (docking protein 4)
- DNTTIP2 (deoxynucleotidyltransferase terminal interacting protein 2)
- FYN (FYN proto-oncogene, Src family tyrosine kinase)
- ANKLE2 (ankyrin repeat and LEM domain containing 2)
- RAC2 (Rac family small GTPase 2)
- CCDC7 (coiled-coil domain containing 7)
- ERBB2 (erb-b2 receptor tyrosine kinase 2)
- HSF1 (heat shock transcription factor 1)
- MAP3K4 (mitogen-activated protein kinase kinase kinase 4)
- FDFT1 (farnesyl-diphosphate farnesyltransferase 1)
- FAM131B (family with sequence similarity 131 member B)
- GBP2 (guanylate binding protein 2)
- GOLGB1 (golgin B1)
- ART3 (ADP-ribosyltransferase 3 (inactive))
- AURKA (aurora kinase A)
- ARG2 (arginase 2)
- INPP5D (inositol polyphosphate-5-phosphatase D)
- AP1M2 (adaptor related protein complex 1 subunit mu 2)
- HEMK1 (HemK methyltransferase 1, mitochondrial release factors N(5)-glutamine)
- STAMBP (STAM binding protein)
- MICALL1 (MICAL like 1)
- PPP2R3C (protein phosphatase 2 regulatory subunit B''gamma)
- BNC2 (basonuclin zinc finger protein 2)
- CD24 (CD24 molecule)
- ARHGAP35 (Rho GTPase activating protein 35)
- CD86 (CD86 molecule)
- ABCF3 (ATP binding cassette subfamily F member 3)
- TAF7L (TATA-box binding protein associated factor 7 like)
